Organism: Homo sapiens
Source: Harmonizome dataset Tahoe Therapeutics Tahoe 100M Perturbation Atlas
Set type: drug perturbation
Association: gene-drug perturbation associations by differential expression of gene following drug perturbation
Measurement: gene expression by RNA-seq

Increased expression (100):
PCBP2 ZBTB20 SLC2A3 UAP1 XPO1 POLR2A PUM2 ZNF292 CEP192 WDR43 PIK3CA CCNL1 CRISPLD1 NEK7 TNPO1 TENM3 YBX1 CHD1 KLHL24 OXR1 ZNF638 BIRC6 CRIM1 MLLT10 ERBB4
PCNX1 DCAF6 CEP95 ETNK1 COG5 SBF2 YEATS2 ATP11A MATR3 NCEH1 EIF4B RIMKLB MED13 MED13L MON2 ADAM17 RTN4 UBA6 SP3 PNN AKT3 YWHAQ PHLDA1 RABGAP1L USP34
SREK1 THOC1 PPP3R1 PPP4R1 KIF5B RPRD2 TFG TSC22D2 PSME4 AKAP9 NUP58 RPL3 BRWD1 ADNP TBK1 PRKN CDK19 HELB OGA RNF145 KLC1 PCM1 PPFIBP1 SOS1 BLTP1
EIF4A2 KMT2D CPOX STRN3 TNRC6A UBP1 CEP70 PAWR PTPN12 HACE1 TENT4A TXNRD1 TRA2A TRIM37 RICTOR PPP2R2A EGLN1 TLK1 SFPQ MEMO1 PRKCI USP24 SLC49A4 TRIO HNRNPA1

Decreased expression (100):
VIM, GAPDH, SEMA3A, HMGA2, HSP90AA1, TMSB10, SCD, SERPINB2, NLGN1, ACTG1, PDE4D, PTMA, PCDH7, EHBP1, PITPNC1, TPT1, MMP12, RAB7A, AREG, ZNF804A, ANXA1, CUBN, TFPI, IFIH1, SEMA3C,
ASPH, NAP1L1, TM4SF1, EGR1, HSPD1, HSPA5, MACF1, INTS6, NHSL1, ERO1A, SMURF2, FTL, MYL12B, RASAL2, STARD4, HSP90AB1, GNB1, ANKRD12, AKAP12, TAS2R14, ADIPOR2, CUX1, S100A10, HSP90B1, KRR1,
LRRC23, ROBO2, MYPN, BABAM2, PTGES3, RPS3, TPI1, MYL12A, JMJD1C, RPL35A, CLDN1, KCNQ5, TPM4, MAP1B, SLC38A2, PCDH9, GNAS, RPS27A, LOC102724023, EIF1, RIMS2, SRGAP1, EIF4G3, CDH12, DLC1,
RPS8, KPNB1, NR2F1, CAP1, MSRB3, VTI1A, PRDX1, TUBA1B, RAB10, CMIP, RPS24, YWHAB, NABP1, ITGA2, AHNAK, HSPB1, CANX, CALR, PA2G4, RPL31, HDAC9, MTHFD1L, RPL37, RPLP0, BPTF

Gene list: 8-Hydroxyquinoline_A-427
8-Hydroxyquinoline perturbation in A-427 cell line (Tahoe Therapeutics)
